# CPC001 VCAP 6H-prostaglandin e2-10.0

Organism: Homo sapiens
Source: Enrichr library LINCS L1000 Chem Pert
Set type: genes differentially expressed after treatment with a drug or compound
Resource: https://clue.io/

Up-regulated or higher (15):
CCND1, NALF2, CA4, DNAI2, IL16, GNRHR, TLE6, OR7C1, HEMK1, NUBP2, CDC40, CNMD, RAB21, KCNJ12, DICER1

Down-regulated or lower (8):
DSG2, ASPH, CLEC1B, NOTCH1, ALDOA, CACYBP, NAXD, NRSN2
